# ONX 0914

Organism: Homo sapiens
Source: Enrichr library Proteomics Drug Atlas 2023
Set type: proteins whose abundance changes after treatment with a compound
Resource: https://www.nature.com/articles/s41587-022-01539-0

Up-regulated or higher (149):
ABCA13, ABHD3, AEN, AKIRIN2, ALOXE3, AMOT, AMOTL2, AREG, ATF3, ATF6B, ATG101, AZIN1, BAG3, BAHCC1, BAHD1, BHLHE40, BLZF1, BMP4, BRF2, BTG3, CCHCR1, CCN1, CCN2, CCND1, CDC25A,
CDC6, CDCA4, CDKN1A, CDT1, CHRNA5, CLK1, CLU, CNOT8, CPA4, CREB3L2, CYP4F11, DAPK1, DAPK2, DDIT4, DEF8, DGKD, DNAJB9, DUSP4, DUSP5, DUSP6, EMC4, ETS1, F5, FLYWCH1, FOSL1,
FOSL2, GMDS, GRAMD2B, HBB, HERPUD1, HES1, HIF1A, HIPK1, HIPK3, HMGCR, HMOX1, HSPA1A, HSPA6, IFFO1, IFFO2, IFRD1, IP6K2, JUN, KLF5, KLHL21, KLHL24, LAMA2, LAMB3, LAMC2, LAPTM4A,
LMCD1, LRP1, LRRC58, MAGEA12, MAGEA2, MAGEA6, MARCHF7, MCL1, MDM2, MIDN, MORC4, MORF4L2, MSX1, MYC, NABP1, NCOA4, NFE2L1, NFE2L2, NFE2L3, NR4A1, NR4A2, OSER1, OSGIN1, OSMR, PHLDA3,
PIM1, PIM3, PJA1, PLAUR, PLK2, PPP1R15A, PPRC1, PTGS1, PTTG1, RASSF1, RBM23, RFWD3, RLIM, RND3, RNF111, RNF187, SCNM1, SERPINE1, SESN2, SIVA1, SPOPL, SPRYD3, SREBF1, STC2, STK17A,
SYTL3, TENT5A, TFDP2, TIMP1, TMBIM6, TNFAIP1, TNFRSF10B, TNFRSF10D, TNFRSF21, TNFSF9, TNKS, TNKS2, TP53, TRIB1, TRIB3, TSPYL2, TUFT1, UPP1, WSB1, ZBTB6, ZFAND2A, ZFAND5, ZNF367, ZNF451

Down-regulated or lower (144):
- ABHD13 (abhydrolase domain containing 13)
- ACOX1 (acyl-CoA oxidase 1)
- ADGRF1 (adhesion G protein-coupled receptor F1)
- AGRN (agrin)
- AKAP11 (A-kinase anchoring protein 11)
- ALCAM (activated leukocyte cell adhesion molecule)
- ANP32A (acidic nuclear phosphoprotein 32 family member A)
- ANP32E (acidic nuclear phosphoprotein 32 family member E)
- ANTKMT (adenine nucleotide translocase lysine methyltransferase)
- ARG2 (arginase 2)
- ASIC1 (acid sensing ion channel subunit 1)
- ATG2A (autophagy related 2A)
- ATP5F1D (ATP synthase F1 subunit delta)
- BCAM (basal cell adhesion molecule (Lutheran blood group))
- BCKDK (branched chain keto acid dehydrogenase kinase)
- BOD1 (biorientation of chromosomes in cell division 1)
- CACHD1 (cache domain containing 1)
- CCDC170 (coiled-coil domain containing 170)
- CD109 (CD109 molecule)
- CD320 (CD320 molecule)
- CEBPZOS (CEBPZ opposite strand)
- CERCAM (cerebral endothelial cell adhesion molecule)
- CHST12 (carbohydrate sulfotransferase 12)
- CHST14 (carbohydrate sulfotransferase 14)
- CLEC16A (C-type lectin domain containing 16A)
- COMMD3-BMI1 (COMMD3-BMI1 readthrough)
- COX5A (cytochrome c oxidase subunit 5A)
- CPD (carboxypeptidase D)
- CRIP1 (cysteine rich protein 1)
- CTSH (cathepsin H)
- CYB5A (cytochrome b5 type A)
- DDT (D-dopachrome tautomerase)
- DNAH5 (dynein axonemal heavy chain 5)
- DNAJC15 (DnaJ heat shock protein family (Hsp40) member C15)
- ELAC1 (elaC ribonuclease Z 1)
- ENO1 (enolase 1)
- ERVMER34-1 (endogenous retrovirus group MER34 member 1, envelope)
- FAM3C (FAM3 metabolism regulating signaling molecule C)
- FDX1 (ferredoxin 1)
- FURIN (furin, paired basic amino acid cleaving enzyme)
- GAMT (guanidinoacetate N-methyltransferase)
- GCAT (glycine C-acetyltransferase)
- GLCE (glucuronic acid epimerase)
- GLG1 (golgi glycoprotein 1)
- GLI2 (GLI family zinc finger 2)
- GLRX5 (glutaredoxin 5)
- GOLM1 (golgi membrane protein 1)
- GPC1 (glypican 1)
- GPC4 (glypican 4)
- HINT1 (histidine triad nucleotide binding protein 1)
- HNRNPA1 (heterogeneous nuclear ribonucleoprotein A1)
- IFITM3 (interferon induced transmembrane protein 3)
- JAG2 (jagged canonical Notch ligand 2)
- LARGE2 (LARGE xylosyl- and glucuronyltransferase 2)
- LGALS3BP (galectin 3 binding protein)
- LIPA (lipase A, lysosomal acid type)
- LPIN3 (lipin 3)
- LRP11 (LDL receptor related protein 11)
- LRP4 (LDL receptor related protein 4)
- LRP5 (LDL receptor related protein 5)
- LTBP1 (latent transforming growth factor beta binding protein 1)
- LTN1 (listerin E3 ubiquitin protein ligase 1)
- MAN1B1 (mannosidase alpha class 1B member 1)
- MARCKS (myristoylated alanine rich protein kinase C substrate)
- MARCKSL1 (MARCKS like 1)
- MBLAC2 (metallo-beta-lactamase domain containing 2)
- MBP (myelin basic protein)
- MDK (midkine)
- MIMS2 (mitochondrial inner membrane structural 2)
- MMP15 (matrix metallopeptidase 15)
- MRPL34 (mitochondrial ribosomal protein L34)
- MSRB2 (methionine sulfoxide reductase B2)
- MT1E (metallothionein 1E)
- MT1F (metallothionein 1F)
- MT1X (metallothionein 1X)
- MT2A (metallothionein 2A)
- MTERF3 (mitochondrial transcription termination factor 3)
- NCBP2AS2 (NCBP2 antisense 2 (head to head))
- NDUFA2 (NADH:ubiquinone oxidoreductase subunit A2)
- NDUFA3 (NADH:ubiquinone oxidoreductase subunit A3)
- NDUFB11 (NADH:ubiquinone oxidoreductase subunit B11)
- NEO1 (neogenin 1)
- NOVA2 (NOVA alternative splicing regulator 2)
- NUDCD2 (NudC domain containing 2)
- OGFRL1 (opioid growth factor receptor like 1)
- ONECUT3 (one cut homeobox 3)
- PCLO (piccolo presynaptic cytomatrix protein)
- PDP1 (pyruvate dehydrogenase phosphatase catalytic subunit 1)
- PDSS1 (decaprenyl diphosphate synthase subunit 1)
- PET117 (PET117 cytochrome c oxidase chaperone)
- PIP4P2 (phosphatidylinositol-4,5-bisphosphate 4-phosphatase 2)
- PLEC (plectin)
- PNKD (PNKD metallo-beta-lactamase domain containing)
- PROCR (protein C receptor)
- PSMB9 (proteasome 20S subunit beta 9)
- PTK7 (protein tyrosine kinase 7 (inactive))
- PTMA (prothymosin alpha)
- PUDP (pseudouridine 5'-phosphatase)
- QSOX2 (quiescin sulfhydryl oxidase 2)
- RFLNB (refilin B)
- RGN (regucalcin)
- RIDA (reactive intermediate imine deaminase A)
- RNF17 (ring finger protein 17)
- RPLP1 (ribosomal protein lateral stalk subunit P1)
- RTL8C (retrotransposon Gag like 8C)
- RTN4R (reticulon 4 receptor)
- RTN4RL2 (reticulon 4 receptor like 2)
- RWDD1 (RWD domain containing 1)
- SDC1 (syndecan 1)
- SDC4 (syndecan 4)
- SDCBP (syndecan binding protein)
- SDHAF3 (succinate dehydrogenase complex assembly factor 3)
- SDHC (succinate dehydrogenase complex subunit C)
- SEMA4D (semaphorin 4D)
- SEMA6B (semaphorin 6B)
- SERPINC1 (serpin family C member 1)
- SEZ6L2 (seizure related 6 homolog like 2)
- SIRPA (signal regulatory protein alpha)
- SLC12A4 (solute carrier family 12 member 4)
- SLC25A16 (solute carrier family 25 member 16)
- SLC25A28 (solute carrier family 25 member 28)
- SLC35B2 (solute carrier family 35 member B2)
- SLC39A10 (solute carrier family 39 member 10)
- SMIM12 (small integral membrane protein 12)
- SORL1 (sortilin related receptor 1)
- SORT1 (sortilin 1)
- SP100 (SP100 nuclear body protein)
- SPINT1 (serine peptidase inhibitor, Kunitz type 1)
- ST6GAL1 (ST6 beta-galactoside alpha-2,6-sialyltransferase 1)
- STMN3 (stathmin 3)
- TCOF1 (treacle ribosome biogenesis factor 1)
- TEX264 (testis expressed 264, ER-phagy receptor)
- TGOLN2 (trans-golgi network protein 2)
- TIMM23 (translocase of inner mitochondrial membrane 23)
- TMEM179B (transmembrane protein 179B)
- TMEM230 (transmembrane protein 230)
- TMEM51 (transmembrane protein 51)
- TNNC2 (troponin C2, fast skeletal type)
- TUSC2 (tumor suppressor 2, mitochondrial calcium regulator)
- TYSND1 (trypsin like peroxisomal matrix peptidase 1)
- USP19 (ubiquitin specific peptidase 19)
- VMA22 (vacuolar ATPase assembly factor VMA22)
- ZDHHC17 (zDHHC palmitoyltransferase 17)
- ZNF239 (zinc finger protein 239)
